Genome-Wide Itch Colonic Mucosa GSE81066 1
Mus musculus, Enrichr library RNAseq Automatic GEO Signatures Mouse

Study: GSE81066
Set type: genes differentially expressed between conditions of a GEO RNA-seq study

Up-regulated or higher (250):
2210409E12Rik, a, AC125149.3, Acap1, Adm2, Ahcyl, Ak4, Arhgap4, Arhgap45, Arhgdib, Bank1, Bfsp2, Blk, Btla, Carmil2, Ccl19-ps1, Ccl19-ps4, Ccr6, Cd19, Cd2, Cd22, Cd37, Cd52, Cd72, Cd74,
Cd79a, Cd79b, Ciita, Cks1b, Clu, Cnr2, Coro1a, Cpa3, Creld2, Csprs, Cxcl13, Cxcr5, Cyba, Cyp11a1, Cr2, Derl3, Dok3, Fcer1a, Fcer2a, Fcmr, Fcrl5, Fcrla, Fcrl1, Fen1, Fkbp11, Gh,
Gimap4, Gm13841, Gm14822, Gm20481, Gm4742, Gm6916, Gm8210, Gm8355, Gm8369, Gml, Gml2, Gpr171, Gpr174, Gpr18, Grm6, Gvin-ps4, Gzma, Gzmd, Gzme, Gzmf, Gzmg, H2-Aa, H2-Ab1, H2-DMa, H2-DMb1,
H2-DMb2, H2-Eb1, H2-Eb2, H2-Oa, H2-Ob, H2-Q7, H2ax, Haao, Hvcn1, Ighd, Ighe, Ighg1, Ighg2c, Ighg3, Ighm, Ighv1-13, Ighv1-14, Ighv1-2, Ighv1-20, Ighv1-27, Ighv1-28, Ighv1-30, Ighv1-33, Ighv1-37, Ighv1-4,
Ighv1-43, Ighv1-47, Ighv1-50, Ighv1-56, Ighv1-61, Ighv1-62, Ighv1-62-2, Ighv1-71, Ighv1-80, Ighv1-83, Ighv1-84, Ighv1-86, Ighv14-2, Ighv14-4, Ighv2-3, Ighv2-6, Ighv2-6-8, Ighv3-2, Ighv3-3, Ighv3-4, Ighv3-6, Ighv3-7, Ighv4-2, Ighv5-1, Ighv5-15,
Ighv5-4, Ighv6-7, Ighv7-2, Ighv8-11, Ighv8-12, Ighv8-2, Ighv8-4, Ighv8-8, Igkv1-122, Igkv1-133, Igkv1-88, Igkv10-96, Igkv11-125, Igkv12-38, Igkv12-41, Igkv13-85, Igkv14-111, Igkv14-126, Igkv19-93, Igkv2-116, Igkv3-10, Igkv3-5, Igkv4-55, Igkv4-73, Igkv4-79,
Igkv4-80, Igkv4-86, Igkv4-90, Igkv5-39, Igkv6-13, Igkv6-17, Igkv6-20, Igkv6-23, Igkv8-16, Igkv8-21, Igkv9-123, Igkv9-124, Iglc2, Iglc3, Iglv3, Ikzf3, Il4i1, Il4ra, Il9r, Irf4, Izumo1r, Jak3, Lamp3, Lat, Lax1,
Lrg1, Lta, Ltb, Manf, Map3k19, Map4k1, Mcpt1, Mcpt2, Mcpt4, Mcpt8, Mef2b, Ms4a1, Ms4a2, Myl7, Nhp2, Nme1, Nos2, Nxpe3, Oosp1, Or1o3, Oxct2b, P2ry10, Pax5, Phgdh, Pou2af1,
Ppm1m, Prl2a1, Prss16, Psmb9, Ptprc, Ptprcap, Rasal3, Rhox5, Rhox8, Rilpl2, Rnase6, RP23-62O7.9, Rps12l1, Rpsa-ps10, Rubcnl, Sash3, Scgb2b20, Sdf2l1, Sec61b, Septin1, Serpina3k, Sf3b5, Sgip1, Siglecg, Slamf6,
Snrpd1, Sp140l1, Sp140l2, Speer1f, Speer1g, Speer1h, Srm, Srpk3, Stat4, Tbc1d10c, Tcstv6a, Tespa1, Tgm2, Tnfrsf13b, Tnfrsf13c, Tnfrsf1b, Tpsb2, Traf3ip3, Tspan32, Ube2s, Usp18, Usp50, Vpreb3, Wdfy4

Down-regulated or lower (249):
Cfap144, Tcf12, Mtmr12, Gm42927, Mal, Zfp609, Abca8b, Kifc3, Xrn1, Gm20431, Wnk2, Styx, Htr1d, Acsl1, Adcy9, Mep1a, Jmy, Slc16a11, Akap11, Zfp395, Klhl24, Zfp445, Sgms2, Cdkl1, Rev3l,
mt-Atp8, Gm21092, Zfp467, Gm14416, Tmem117, Edar, Setbp1, Zmiz1, Abca8a, Fhdc1, Slc26a2, Itch, Gls, Cyp27a1, Hbb-bs, Sox6, Utrn, Dpp4, Tns4, Fgfr2, Apol11a, Tfdp2, Coq8a, Rbp2, Nr1d1,
Heca, BC021767, Nr2c2, Rfx6, Zfp871, Retreg1, Hlf, Agap1, Adgrg2, Nxt2, Ppp1r2-ps2, Ppp1r9a, Pcp4, Sema6a, Rgmb, Smpx, 6820431F20Rik, Gm14412, Ncoa2, Pdpr, Emilin3, Sh3d19, Fam177a, Tspan12, Psd3,
Cyp2s1, Ccdc187, GM21897, Gm11945, Ciart, Gsta4, Lcor, Fras1, Atp2b1, Ucp3, mt-Nd5, Col4a5, Abcc2, Gm13339, Bahcc1, Kif16b, Nxpe2, Syne2, Lmx1a, Daam1, Srl, Dst, Cyp2c69, Reps2, Nr3c2,
Klf9, Pyroxd2, Afm, Osbpl1a, Slc38a11, Tef, Tmem254, Shank2, Fbxl3, Hoxc10, Dlg5, Pik3r1, Gstm1, Shisal1, Vmn2r29, Caskin2, Gm6483, Lrp6, Gm45234, Sgk1, Chd6, Col4a6, Glg1, Ahcy, Krabd3,
Ston1, Srcap, Papss1, Camk1d, Trdmt1, Hmgn2-ps1, Kat6b, Myt1, Ppargc1a, Neurod1, mt-Nd4l, Setd7, Gm42785, Cnst, Zc3h6, Cntnap5a, 2610005L07Rik, AC182748.3, Slc34a2, Lrp4, Agmo, Vstm5, Agtr2, Ash1l, Gm15470,
Brd10, Reep6, Igsf3, Abcb1a, Acbd5, Gm13835, Mamdc2, Tppp, Sned1, Ca2, Klhdc7a, Pdk2, Tnfrsf19, Slc17a5, Pde5a, Plin4, Ugt2b35, Ppp2r3a, Maob, Nbeal1, Idi1-ps1, Dcaf6, Epb41l3, Stum, Nr1d2,
Dbp, Vwa5b2, Gm9821, Gsta2, Epb41l1, Stxbp5l, Gm37240, Cphx1, RP23-313J14.7, Dmxl1, Gm26920, Gm6863, Gm2026, Mnx1, Gm13071, Sema3c, Sbf2, Nptx1, Trpm7, Selenop, Fzd10, Per3, Hivep1, Hhatl, Gli1,
Sptbn2, Ttc3, Tns3, Mrtfb, Rnf32, Crim1, Cachd1, mt-Nd4, Fbxo21, Gm10052, Tinag, Golim4, Gm4202, Gm20422, Il15, Plekhg6, Zbed6, Slitrk3, Cd200l1, Aldh1a7, Sack1b, Gvin-ps3, Aldh6a1, Gm38392, Erbin,
Top6bl, Kcnh6, Wwp1, Gpam, Fyco1, Als2cl, AA986860, Dgkh, Gm21190, Cpeb4, Myom3, Insm1, Clxn, Ttc36, Ano3, Gm7420, Gm10123, Ca14, Gm14388, Per1, Cobl, Rimbp2, Spen, Gm15429
